Organism: Homo sapiens
Source: Harmonizome dataset LINCS L1000 CMAP Chemical Perturbation Consensus Signatures
Set type: small molecule perturbation
Association: gene-small molecule associations by differential expression of gene following small molecule perturbation
Measurement: gene expression by L1000 assay

Increased expression (213):
TIMM17B, C4BPB, CEMIP2, PHTF2, KDELR2, PAQR3, POLR2B, SNRNP27, EXOC7, INTS12, RPL10L, UAP1, GRIK2, CDR1, TSPAN3, CBFA2T2, IL1R1, CDC73, EDNRA, SNX19, CYP1B1, PPP1R2, CD302, REPS2, DECR1,
SLC19A2, SNX2, NAPG, TMEM165, ASIP, ICA1, ROBO1, HAMP, GSTM3, KNG1, KLHL36, UBE2D1, MTMR1, EGR2, TAB2, GAD1, HGD, ARHGAP28, NHS, MIOS, SLC35F5, LEPR, EYA1, FIP1L1, CCNI,
PENK, TRAK2, SAR1B, SRP54, ATF2, PPA2, LAGE3, CMC2, ANKRD36, HOMER1, TMEM106B, ADAM12, MYH4, CBLB, CCDC186, CTNS, SRD5A3, ULK1, FEZ2, COG5, CFH, COL13A1, AGGF1, ACTR6, KLHL2,
SPANXD, AREL1, AIMP1, HADHA, TPR, ARNT, SLC35A3, ADD3, SYNGR4, PDE2A, TMX4, TMEM8B, VPS54, AREG, DLL3, TMEM50B, APOC3, SLC30A5, PPAT, STK3, H2BC21, CRIPT, USP46, TM9SF2, TSPAN13,
IL6ST, SSX1, HERC2P3, APOH, LSAMP, LGALS8, ADAMTS2, RANBP9, EGR4, PPIH, TBC1D13, APOB, DMRT1, ITGAV, CISD1, HAX1, LDHA, ICOS, MRFAP1L1, KYNU, SERPINA7, TATDN2, CLTA, GCC2, SOX5,
ARL15, TPST1, COPS4, HERC4, NR2C2, MFAP4, ALDH6A1, VPS72, FAM3C, RPL17, UGT8, PRPS2, NAB1, USP1, PIGA, GHR, ZBTB11, CUX2, GNPDA1, UXS1, BLTP1, DKK1, PCOLCE, PEX19, C9,
ZNF329, TPTE, MPC1, ANKRA2, KAT8, GCA, EFHD1, ZNF331, POLB, N4BP2L2, EIF2AK2, RPL34, PLSCR2, G6PD, FMR1, IMPACT, PEX11B, PQBP1, SLC25A4, ATP7A, HMGN2, CHMP2B, SNRPG, TMEM50A, FYN,
CYTH1, PLAAT1, CHD1, LYPLA1, RPL41, HCCS, SHOX, BAZ2B, ALB, RCOR3, ANTXR1, MSMO1, RAB27B, MYH1, TVP23B, MICB, PSMC6, RAMP2, DNASE1L1, SPA17, GLB1, SCRG1, ENPP4, MAP1B, TBPL1,
FBLN5, STAMBP, ITCH, ASCC3, EGR3, KDM4D, SUSD6, KLHDC2, CYP2C8, SH3BGR, CLEC3B, DLX5, PYGO1

Decreased expression (224):
LRRN2, E2F4, PRUNE2, ATP5F1D, LSR, MAP2K2, CCND1, PNMA8A, DOHH, OR7C2, THOP1, FAM174C, CACTIN, TLE5, NUFIP1, AP3D1, ZNF16, RAB3B, ADAMTSL3, CYP11B1, USP13, TOR4A, VAV3, KAT2A, LMNB2,
SCTR, TRPV6, QTRT1, DNAH2, EVL, MACF1, GYPC, TIMM13, MTA1, CES3, FLT1, ARHGAP44, HARS1, TPI1, CCKBR, PGAP4, RPL36, FSHB, NPEPL1, NDUFS7, RPP38, HSD3B2, ZNF34, LHX1, TELO2,
PIEZO1, LPP, CERS4, NDRG4, ZNF551, PRRG4, PLIN3, TOMM40, LRRC14, PLEKHG6, SLC17A3, YJU2, SFI1, RASGRP1, BBC3, CLDN6, VARS1, ARMC7, TLCD3A, SLC38A10, SARS2, KANK1, C2CD3, ARMC6, ZNF787,
TMEM147, SIRT6, BAHCC1, CEBPD, KIFC3, BOP1, BCS1L, NCLN, CSH1, FRY, GNL3L, EDEM1, ORC1, KIAA0319, KXD1, TMEM161A, TUBBP5, AGTR2, IFRD2, DFFB, RFC2, ZNF74, TSR3, CYP11B2, DNAJC11,
ERBB4, MT1E, PRL, WHR1, YWHAH, TMED3, HNRNPA0, SCRIB, TLK2, GH2, BBOX1, TM7SF3, TESMIN, CHAF1A, IL2RB, SCN2B, SLC6A12, LSM7, CYP21A2, MAPK11, PRMT2, PUS1, PDLIM4, DENND2D, WDR18,
MMP28, KRT6A, OSBPL10, C1QTNF3, PFN1, DEPDC5, TXNRD2, GIPR, PPP2R2B, RNPS1, NAT9, PIGQ, SLC15A3, COX10, TTYH1, HRAS, NOP2, PIN1, TNFRSF1A, MRM1, RPLP2, RPRM, MRPL4, TSHB, TBCB,
SEMA6A, SDK2, NT5C, FDXR, HMGA2, ARHGAP15, LZTR1, COA7, IGFALS, AQP8, FBXL6, MYOG, PGLS, SNHG20, RAB11FIP3, RAB38, GUCA2B, PTGS1, PROCR, CEP41, MRPL23, GH1, ABHD17B, PHC1, MATK,
KCNJ14, PKP3, ZNF146, KCNN2, ECSIT, SNRPF, INPP5D, SIRAL2, AGPAT5, TMED9, SH2D3A, GP2, CHST8, MUTYH, DAPK3, WDR74, MYO15B, BTBD2, PPCDC, PPP1R14D, ZNF93, ZC4H2, MYO15A, NOP56, RGS19,
FXN, HSF1, ACKR2, POLG, NLE1, KCNAB2, CDC42EP1, ZNF696, PARD3, UBXN7, RAPSN, KBTBD11, PTBP1, NRXN1, SNRPA, PUF60, CNPY4, MRPS34, GIPC1, PSMD3, RNF208, ARHGEF10, ZC3H7B, KDM4B

Set: BRD-K54024474
